Organism: Homo sapiens
Source: Enrichr library L1000 Kinase and GPCR Perturbations
Set type: genes differentially expressed after knockdown, knockout, mutation or overexpression of the named gene
Resource: https://clue.io/

Up-regulated or higher (300):
ASIP, APRT, INSIG1, CTBP2, CSDC2, ECHDC3, VENTX, KRT8P12, ARHGAP26, LTC4S, PIN1P1, CALD1, ZNF205-AS1, CCDC92, ARHGDIG, MYL12A, PIERCE1, MEAK7, POLL, HLA-F-AS1, HRH2, MYH2, CMKLR2, NCAM2, LBX1,
DUSP26, MGAT4A, LMNB2, GABRA5, MBP, NPEPPS, COPS3, ATF6B, TRMT44, IBTK, MTUS2, SLC7A2, STX3, GRTP1, IL21, TRIT1, DLX6, MAP2K5, HOMER2, GHITM, RGS6, LILRA5, ATF5, STXBP2, ATP2A2,
PRKCG, EBF2, GIPR, RRS1, POT1, GRIA3, NPY5R, EIF1, NOP14-AS1, FLJ20712, PSME2, ABO, PRRC2A, PRPF38B, RERGL, LPAL2, NKX2-5, TMED10, TNFAIP1, WASF2, FHL5, EPB41L5, TSPO, CEP152, ART1,
TUB, AKT2, AGAP2, HABP4, NDST1, THG1L, SOD2, PNPLA3, CCT8L2, CCT8, DPY19L1P1, ZYX, POMC, STX7, TTLL5, LAMC3, SMAD4, CCNP, HNRNPUL1, TJP3, FAM110D, IK, INTS11, IMPA1, CACNB4,
HPS6, IL12RB1, CENPC, PRKN, SLC1A5, PIAS2, NOS1AP, FDFT1, TNXB, PYGO1, PTEN, POLR2J4, SLC1A1, FOXD3, SPA17, ETV3, FSCN2, PCSK6, RAD51, ENTREP3, TUG1, PCDHGA3, PITPNA, MLYCD, UBE2K,
NBEAL2, PLCE1, RAPGEFL1, TKT, TESK2, LPO, LIPC, ACADSB, CSRP2, TBC1D30, ACSBG1, RGS10, FAM193A, MMRN2, RPAIN, SPAG11A, ZSCAN2, ADARB2, ACTB, CEP43, BCAT2, LIPA, COPS2, RANBP17, ANGPT4,
COPB2, B3GALNT1, CDC7, FBXL5, SCAMP4, PKD1P1, LRRC23, ALDH6A1, CSPP1, PRPF18, FLII, SLC9A3, CASP5, HEPH, EFCAB6, MAP3K6, TCP1, CCR1, PKIA, CBLB, PCDHGA8, EPPIN, STAU2, VAV1, PICALM,
ELSPBP1, CBY1, IDUA, HMGB3P1, RBP3, GPRIN2, CYP19A1, SIGLEC15, CHMP2A, RRP7A, TPM2, IRGC, SBSPON, TNRC6B, ABHD6, TUBBP5, SREK1, ACHE, PLA2G10, FAM174B, ZNF140, MERTK, PKN2, GATA3, IL16,
HEATR6, PI15, TWF1, FGF13, AQR, EXT2, ERC2, FAAH, FHIT, B9D1, COL1A1, AKAP4, TBR1, CLBA1, GLP2R, WIPF1, SPEF1, CIITA, ANKMY1, MAGEA8, SLC25A16, LDHB, ADRB1, ATXN7L1, SMR3A,
GPR4, NCOR1, TUBB6, ST6GALNAC2, PRKACB, FLRT1, ATP6V1D, ADGRB1, RGS14, RFPL3, SERGEF, FAT4, TEX264, MPDZ, LY6D, EFHD2, BEGAIN, RPL13, RPL31, ST8SIA5, SLC15A1, CKMT2, CNNM1, MAEA, GREB1,
CILK1, MECP2, ATP6V0E1, RPS17, RNF44, AXIN1, ASIC3, ACTMAP, RAPSN, LAT2, C22orf31, TEKT2, GPC1, MAPK9, COQ7, BICRA, ZSCAN16, DNAH9, HHIPL2, MAGED2, LY6G6E, RPS21, TNNI3K, SOAT1, MLL4,
MRPL40, EIF3M, ADAP1, DCAF6, PRDM16, TSGA10, MARCHF5, ZNRF4, ATG10, SARDH, MIA2, ATXN3, IFIT2, PSEN1, PTENP1, XPNPEP3, PRPS1, RPL30, SPIDR, LINC00260, UQCRC2, FSHB, TCIRG1, UTF1, ASIC2

Down-regulated or lower (300):
LAIR2, SPTLC3, MAPK13, PLPPR2, RPS13, ZFHX3, GPR171, DNASE1L1, DGCR5, NDST2, PNLIP, APOL5, ZNF574, DESI1, RPL7A, TUBA1B, KCNC2, TRIM14, FBLN2, FGF1, MLLT10, GML, SCRG1, SCN9A, KIR2DL1,
GTF3C3, GPR173, SOS2, JUND, MAOB, TSC22D4, ONECUT2, FRK, RBM5, ABCB1, WDR83OS, EPYC, RPL23A, DDX49, MANBA, MUM1, TEDC2, GPATCH3, KDM4C, CDK6, RAB38, SBF1, RPL41, LRRC8E, OR7A5,
PTOV1, CHRD, LINC00474, SMUG1, IGHMBP2, LATS1, SH3BP1, TBC1D2B, CSRP3, MYBBP1A, GZMA, KXD1, PRKAB2, PYGM, PSMD2, KRT37, CRYGA, BLCAP, PI4KB, DOLPP1, KCNH2, LSM12, ZNF324, GPR12, SKP1,
KIF21B, IFNA21, SLC6A4, BTG3, MRPS34, SF3B2, MBNL3, SNRNP40, PLPPR1, E2F6, ARL3, TAOK3, KRTAP5-9, RNF31, PRICKLE3, SLC2A9, FBXO22, CASR, ACTL6B, RBCK1, INPP5B, ATXN1, CLPTM1, TJAP1, GABRG3,
TUBA1A, XIAP, SLC5A4, TTI2, ZDHHC6, NR2F6, MB, GFI1B, OR12D2, C3orf36, RAB8B, TGFB1I1, PVRIG, ASF1A, GOT2, B4GALT6, STAM, SMARCA2, THEMIS2, STK25, PLAT, ARAF, PSMD13, H4C5, RGP1,
DNAJC8, PLEKHA8P1, GNAZ, PPP6R3, BATF, CCL25, ESF1, TRPC4, ZNF609, EZH1, NCR2, MEX3D, EIF4G2, AFF4, BMP8B, LPCAT3, NDUFA1, ROBO3, EEF1G, MRTFB, DOCK5, ZNF460, DCAF1, RPS18, TFDP3,
TNNI1, SAP30, DCX, MYL3, GRIK1, MYT1, ZNF562, SH2D1A, AOC3, POLR2J, EXTL3, VIL1, RASL12, FRY, RABL6, WDR13, NDUFS6, KLF15, KRT75, NBR2, ZMIZ1, DLEU2, MYG1, USP19, FOXN2,
BMP10, ILKAP, NDFIP1, EDC3, RPLP0, GSN-AS1, THYN1, WNT1, EPM2A, PRELID3A, B3GNT3, GAPDH, CBX2, POLD1, PIGT, LRRTM2, NPY6RP, ULK1, ASCL3, TRHR, NUFIP1, DEXI, COL17A1, RSU1, ABCD4,
CDR2, LINC00472, TEX13B, OR2H1, H4C2, PIM2, RPS10, CAPN2, TIA1, GCK, CORO2A, MASP2, SH3BGRL3, HNF4G, CUL4B, ZNF365, FUS, RNF113A, PRMT7, SORBS2, PRODH2, SLC39A8, PAFAH2, LRRC36, GPN2,
LNPEP, NEUROD4, COX10, ZNF484, HUNK, LOC100131825, PGS1, GORASP2, NOL8, AFAP1, IDS, ATP7B, STARD13, MED9, DRD4, LIMA1, HLA-DMA, PTCD2, RPGRIP1, FIBP, OR5I1, NCDN, EEF1A1, ARHGEF1, GJA8,
ZNF3, CDO1, PPP1R12B, TBC1D10B, PPP2CB, ATG12, OR7E19P, PATZ1, LINC00574, ABI2, FCHSD2, SDC1, CD63, GTPBP3, SLC18A1, MIA3, FMO5, GRM6, CYBC1, LGALS13, H3-3B, NRL, DICER1, NEU2, ZNF276,
PHF1, NUP42, BRD1, PAGR1, MARK2, WDR77, A1CF, SOX2, KCNA6, STRADA, SCAP, PRKRA, RUSF1, OR7E24, DYSF, TBC1D22B, AGXT, PDLIM3, SNX29, CAPZB, THTPA, FOXN3-AS2, RFC2, AKR1A1, MYOT

Gene list: PRLHR knockdown 96h HCC515
